# LJP005 PC3 24H-torin-2-10

Organism: Homo sapiens
Source: Enrichr library LINCS L1000 Chem Pert
Set type: genes differentially expressed after treatment with a drug or compound
Resource: https://clue.io/

Up-regulated or higher (162):
KRT7 NUDT9 VAT1 SEMA3C SWAP70 GAS6 TMEM63A NOP53 MFAP5 MTMR11 RBM39 SRSF7 LOC399491 GABRE ABCC3 ATP6V1E1 MAGEA3 PDZK1IP1 EFHC1 MLPH AGR2 GCC2 GAB2 IRS2 CTSA
NEAT1 PRAF2 VAV3 KLHL24 TSC22D3 INPP4B HNRNPD ABCG1 ST6GALNAC2 HOOK2 SEMA3B OPTN ANXA4 RND3 KLF6 SNHG32 C1RL CBLB PDGFA MVP RNASE1 CARS1 NCOA3 EIF3L LAMC2
BTG1 PIK3IP1 CDKN1C NPIPA1 MAGEA6 SYBU ADAM28 VNN1 MAP7 PMEPA1 TAF1D CROCCP2 MGP ITGB4 RBKS KHDC4 MMP7 LAMB3 PROM1 CHAC1 PTPRO THBS3 COL9A3 CHKB KRT8
GSN HNRNPDL HBP1 YPEL5 GCNT3 PILRB FAM50A SLC1A1 OFD1 EMP1 PAPSS2 DDIT3 GLS ARFIP2 PSEN1 RRAGC ANXA3 CCNL2 SH3YL1 TP53 PKD1P1 GBA1LP CNPY3 QPCT STX1A
MCOLN1 TMC5 GADD45B RSRP1 FOSL2 SEL1L3 ATF4 NPC1 PDIA5 SFXN3 COL9A2 LIMCH1 ITPR3 FOXO4 NUPR1 PTGS2 LCN2 KYNU PIGT LETMD1 PTBP2 GPRC5A DSP ZNF451 LGALS4
DOCK9 SST SLC7A7 KRT23 ITGAV ATP9A DNAJB2 H1-0 RARRES1 PPFIBP2 CDKN2A ERBB3 HSD17B11 GOLGB1 EFNA1 WDR45 SRSF6 SPINK1 CCNL1 USP6NL RAB9A TPP1 RETREG2 S100P GULP1
SAT1 N4BP2L2 MAFF CHGB ZSWIM8 CD55 PGGHG CLK4 AMIGO2 SQSTM1 RIOK3 CDKN1A

Down-regulated or lower (206):
CDC20, FOXM1, TMSB15A, CXCL9, CDC25A, CENPE, PRKCB, MYBL1, ABCC5, CA2, HMMR, PTTG1, GNAL, PFKFB3, CCNA2, CEP55, LMNB1, PPP1R1A, SORD, CCND2, CDCA3, HMGB2, WNT5A, CDC6, MELK,
UBE2C, ODC1, USP1, MT1G, CHSY1, MT1E, CDKN3, GINS1, POLE3, PHLDA1, NSD2, CSTA, FEN1, DSCC1, PIMREG, LMNB2, HK2, ATAD2, H2AX, MT1X, SIVA1, SPRR3, VRK1, RGS2, SYNCRIP,
MCM4, NDC80, MYBL2, NPY1R, VSNL1, GLIPR1, RBPMS, ENO1, TTK, FAH, PLOD2, NEK2, OIP5, BUB1, MKI67, DHFR, LOXL1, PRC1, ANP32E, NME4, DNAJA3, SKP2, LSM6, SACS, HPRT1,
MCM3, CAV1, RFC5, PPAT, NUDT1, GJA1, CRYBG1, MT1F, ZWINT, ADRB2, ALDOC, KRT13, KIF11, NCAPH, HNRNPD, SHCBP1, PARP1, NUDT11, CKS1B, NEIL3, KIF4A, KIF18B, BIRC5, DBF4, DLGAP5,
CENPF, CENPU, SUV39H1, CCNF, PSMA2, MSH6, EIF4E, ASPM, SPRR1A, EIF5A, ASF1A, ASF1B, NREP, DUT, ECT2, PBK, AURKA, TK1, MAD2L1, POLA2, BNIP3, GTSE1, CIT, RRM2, PGK1,
MCM10, KIF23, DEPDC1, TNFAIP6, RFC3, NCAPG, TYMS, CENPA, AURKB, F3, MYCBP, RIDA, RANBP1, CA12, CDK1, HNRNPR, KIF20A, SKP1, LHFPL6, CSRP2, KIF14, TMEM158, UNG, EMP2, SPC25,
NUSAP1, AK4, FOSL1, EPB41L2, TOP2A, TACC3, ID1, MLLT11, HOPX, MT1HL1, NETO2, TRIP13, TFDP1, HSPA14, HAT1, CYCS, GBP1, PLK1, SMAD1, CENPN, CCNE2, H1-10, CCNB1, UBE2S, SMC2,
CDCA8, UCHL1, SPRR1B, MCM6, SPARC, GINS2, GLDC, ADISSP, CDK2, KPNA2, IFI16, PAICS, FGFR3, DTL, TCF4, MCM2, TMPO, ZBTB18, PCLAF, FBXO5, DESI2, S100A7, POLR3K, YKT6, HBB,
MT1H, TMEM97, CHST2, HOMER1, TUBG1, SUB1
